Organism: Rattus norvegicus
Source: Enrichr library TG GATES 2020
Set type: genes differentially expressed in rat or human cells and tissues after a compound
Resource: https://toxico.nibiohn.go.jp/english/

Genes (181):
Abi2, Acer2, Ackr3, Adora2a, Agl, Akr1c1, Aldh1a1, Alg2, Amot, Apbb2, Arhgap6, Arhgef10l, Arhgef3, Arrdc3, Asns, Tat, Atosa, Atxn7l1, B4galt1, Bcl3, Bdh2, Bhlha15, Btg2, Ccdc86, Ccnb2,
Ccng2, Cebpb, Cebpd, Cebpz, Cenpw, Chd9, Chi3l1, Chsy1, Csf1, Csf2rb, Cstpp1, Cxcl1, Cyp26b1, Dipk2a, Dixdc1, Dyrk2, Edc3, Lbp, Eif1a, Eif2ak4, Etl4, Exo5, F2r, Fam110a, Fam117b,
Fchsd2, Fcnb, Fga, Fgfr2, Fmo4, Foxa2, Foxp1, Fxyd1, G0s2, Gal3st1, Gata4, Gjd3, Golim4, Gpam, Gpatch4, Grb10, Gsta3, Gstt3, Hes6, Hlx, Hmmr, Hmox1, Hnrnpa2b1, Hykk, Icam1,
Id1, Igfbp1, Igtp, Il1a, Il1r1, Inhba, Inhbb, Irak3, Irf1, Itgae, Itsn2, Junb, Kcns3, Kif20a, Klf6, Krt79, LOC102550246, LOC102554026, Lurap1l, Mab21l3, Map3k8, Map7d1, Mecom, Megf6, Mgll,
Mki67, Mpdz, Mt2, Mtmr7, Myorg, Neu2, Nfkbiz, Nherf1, Nos1ap, Npl, Nr1h4, Nrarp, Nup210, Nutf2, Otub2, P2ry1, Pcdh18, Pclaf, Pde4b, Per2, Plekha5, Ppp1r3b, Prkag2, Prkcz, Prlr,
Ptpn1, Racgap1, Rapgef5, Rassf1, Rassf4, Rbm39, Rdx, Relb, Rgs3, Rnd3, Rreb1, Rtn4ip1, Rtp3, Rwdd3, S100a8, S100a9, Scd, Serpinb1a, Shb, Slc1a4, Slc25a48, Slc29a3, Slc7a1, Slc7a7, Socs3,
Sorl1, Sox4, Spata13, Spc24, Srgap2, St3gal1, St3gal4, Stat3, Ston2, Taf4b, Tef, Thbd, Timp1, Tmem86a, Tnfaip2, Tnfaip3, Tnfrsf1a, Tnfrsf21, Topbp1, Traf6, Trim14, Trim29, Trim3, Twnk, Ube2g2,
Unc5cl, Upp1, Wfdc21, Zfp292, Zfp467, ZNF436

Gene set: 6hr diclofenac
